Set: RMC-6236_A-172
Species: Homo sapiens
Database: Harmonizome dataset Tahoe Therapeutics Tahoe 100M Perturbation Atlas
Description: RMC-6236 perturbation in A-172 cell line (Tahoe Therapeutics)
Set type: drug perturbation
Association: gene-drug perturbation associations by differential expression of gene following drug perturbation
Measurement: gene expression by RNA-seq

Increased expression (100):
SPARC, TRIO, MAP1B, HSP90AB1, DST, HDAC9, GBE1, AHNAK2, AHNAK, COL5A1, CACNA2D3, FTH1, HSP90AA1, SERPINE1, IGFN1, HSP90B1, PLOD2, UAP1, SEMA3C, CALR, HSPB1, DSPP, SAMD9, L1CAM, ENO1,
TPM4, EZR, CANX, TPM3, CSTB, TMSB4X, FLNA, RHOA, SPTBN1, FN1, LDHA, ATP2B4, SFTPA2, EGFR, NFE2L1, EEF2, POTEF, MSN, SORBS2, PHLDB2, MYH9, DCLK2, LMNA, PEA15, ALCAM,
FSTL1, ANXA1, MBNL2, IMMP2L, RNASE1, S100A11, ANKRD30B, RNF213, SP100, PLXNA2, ABL2, ZMIZ1, ANKRD1, P4HB, ABI3BP, PCDH7, LIMCH1, ARID5B, SPTAN1, CDH13, LRRFIP1, MYL6, SET, MACF1, CLIC3,
STAT1, RND3, TPI1, B2M, RHOB, TENM3, DNAJC5, CENPF, GPRC5A, TIMP3, SPDL1, PRRC2C, CLIP1, SLFN5, TRABD2B, ETS1, PRKAG2, NUCB2, RPS2, NPM1, FMN2, IFI6, KLF6, RASAL2, PPP1R15A

Decreased expression (100):
- GAPDH (glyceraldehyde-3-phosphate dehydrogenase)
- DCBLD2 (discoidin, CUB and LCCL domain containing 2)
- LOX (lysyl oxidase)
- HSPA5 (heat shock protein family A (Hsp70) member 5)
- MT2A (metallothionein 2A)
- TMSB10 (thymosin beta 10)
- PLAT (plasminogen activator, tissue type)
- FNDC3B (fibronectin type III domain containing 3B)
- FBN1 (fibrillin 1)
- UBC (ubiquitin C)
- DLG1 (discs large MAGUK scaffold protein 1)
- CD99 (CD99 molecule (Xg blood group))
- LOXL2 (lysyl oxidase like 2)
- COL8A1 (collagen type VIII alpha 1 chain)
- STC1 (stanniocalcin 1)
- SOD2 (superoxide dismutase 2)
- PSD3 (pleckstrin and Sec7 domain containing 3)
- COL1A2 (collagen type I alpha 2 chain)
- TFPI (tissue factor pathway inhibitor)
- AKT3 (AKT serine/threonine kinase 3)
- OGA (O-GlcNAcase)
- SBF2 (SET binding factor 2)
- HIP1 (huntingtin interacting protein 1)
- SEMA5A (semaphorin 5A)
- SCD (stearoyl-CoA desaturase)
- SLC5A3 (solute carrier family 5 member 3)
- THBS2 (thrombospondin 2)
- COL5A2 (collagen type V alpha 2 chain)
- VIM (vimentin)
- NFAT5 (nuclear factor of activated T cells 5)
- ZC3HAV1 (zinc finger CCCH-type containing, antiviral 1)
- NHS (NHS actin remodeling regulator)
- HLA-B (major histocompatibility complex, class I, B)
- GPC6 (glypican 6)
- WWTR1 (WW domain containing transcription regulator 1)
- GLIS3 (GLIS family zinc finger 3)
- ATP13A3 (ATPase 13A3)
- RAB1A (RAB1A, member RAS oncogene family)
- TNFRSF10B (TNF receptor superfamily member 10b)
- RTN4 (reticulon 4)
- POLR2A (RNA polymerase II subunit A)
- COL3A1 (collagen type III alpha 1 chain)
- ZEB1 (zinc finger E-box binding homeobox 1)
- NUFIP2 (nuclear FMR1 interacting protein 2)
- NF1 (neurofibromin 1)
- EPAS1 (endothelial PAS domain protein 1)
- ANKRD10 (ankyrin repeat domain 10)
- P4HA2 (prolyl 4-hydroxylase subunit alpha 2)
- NDRG1 (N-myc downstream regulated 1)
- ERRFI1 (ERBB receptor feedback inhibitor 1)
- PHLDA1 (pleckstrin homology like domain family A member 1)
- PXDN (peroxidasin)
- TTC3 (tetratricopeptide repeat domain 3)
- ELL2 (elongation factor for RNA polymerase II 2)
- IQGAP1 (IQ motif containing GTPase activating protein 1)
- ZNF207 (zinc finger protein 207)
- CCND1 (cyclin D1)
- ABCA1 (ATP binding cassette subfamily A member 1)
- AUTS2 (activator of transcription and developmental regulator AUTS2)
- MT1X (metallothionein 1X)
- KCNMA1 (potassium calcium-activated channel subfamily M alpha 1)
- TM4SF1 (transmembrane 4 L six family member 1)
- FRMD5 (FERM domain containing 5)
- TNIP1 (TNFAIP3 interacting protein 1)
- ARL4C (ARF like GTPase 4C)
- FRMD4A (FERM domain containing 4A)
- JAZF1 (JAZF zinc finger 1)
- TMOD1 (tropomodulin 1)
- HIVEP3 (HIVEP zinc finger 3)
- GULP1 (GULP PTB domain containing engulfment adaptor 1)
- GNAS (GNAS complex locus)
- COG5 (component of oligomeric golgi complex 5)
- LOC112694756 (uncharaterized LOC112694756)
- IRF2BP2 (interferon regulatory factor 2 binding protein 2)
- MARCKS (myristoylated alanine rich protein kinase C substrate)
- SEC31A (SEC31 homolog A, COPII component)
- SERPINE2 (serpin family E member 2)
- RUNX1 (RUNX family transcription factor 1)
- MARCHF6 (membrane associated ring-CH-type finger 6)
- HLA-E (major histocompatibility complex, class I, E)
- MAP3K2 (mitogen-activated protein kinase kinase kinase 2)
- PPFIBP1 (PPFIB scaffold protein 1)
- HDLBP (high density lipoprotein binding protein)
- ITGA2 (integrin subunit alpha 2)
- NAV2 (neuron navigator 2)
- TPST1 (tyrosylprotein sulfotransferase 1)
- ANXA2 (annexin A2)
- DHRSX (dehydrogenase/reductase X-linked)
- GOLGA4 (golgin A4)
- GLG1 (golgi glycoprotein 1)
- DENND5A (DENN domain containing 5A)
- APBB2 (amyloid beta precursor protein binding family B member 2)
- LRRC49 (leucine rich repeat containing 49)
- WTAP (WT1 associated protein)
- AVL9 (AVL9 cell migration associated)
- ESYT2 (extended synaptotagmin 2)
- NGLY1 (N-glycanase 1)
- FNIP1 (folliculin interacting protein 1)
- NPEPPS (aminopeptidase puromycin sensitive)
- TPT1 (tumor protein, translationally-controlled 1)
